# Verapamil_CHP-212

Organism: Homo sapiens
Source: Harmonizome dataset Tahoe Therapeutics Tahoe 100M Perturbation Atlas
Set type: drug perturbation
Association: gene-drug perturbation associations by differential expression of gene following drug perturbation
Measurement: gene expression by RNA-seq

Verapamil perturbation in CHP-212 cell line (Tahoe Therapeutics)

Increased expression (100):
FAM13A HELZ UBR5 GAPDH ZNF292 NAMPT DDX1 KMT2C NDRG1 ERO1A WDR45B KDM3A PTMA NPEPPS WAC ZMYM2 RBPJ ACSL3 SSBP2 QKI PKM DTNA RNF145 HILPDA FHIP1A
ARID4B FNDC3B RFX7 ANXA2 NUP58 RTN4 PPP2R2A MED13L PNISR SLMAP MSMO1 AKAP12 USP3 DHX9 CCNL1 CD36 KDM6A PGK1 FXR1 AP1G1 NUCKS1 LCORL XPR1 GBE1 KMT2E
CDC27 WSB1 HMBOX1 PDS5B RYBP SLC2A3 ECT2 IGF2BP2 FDFT1 HNRNPK PDE8A NFAT5 TTK TENT5A SOX9 PIAS1 SEPTIN9 TM9SF3 EIF4A3 MYOF SREBF2 PPP1CB ATP2B1 ARPC2 DYRK1A
CXXC5 FEM1C GOLGA4 FAM162A POU2F1 HMGB2 PTPN12 ZNF148 ZNF451 USP8 NFYA NUMB PTGES3 NFIX FTL AFDN ADAM17 UBA2 NAA35 SLC2A1 NEK7 PUM2 RPL6 NIPBL BRD4

Decreased expression (100):
- IGF2 (insulin like growth factor 2)
- NRG1 (neuregulin 1)
- LSAMP (limbic system associated membrane protein)
- NALF1 (NALCN channel auxiliary factor 1)
- PTPRD (protein tyrosine phosphatase receptor type D)
- GULP1 (GULP PTB domain containing engulfment adaptor 1)
- FRMD4A (FERM domain containing 4A)
- EXT1 (exostosin glycosyltransferase 1)
- LIMCH1 (LIM and calponin homology domains 1)
- ZBTB20 (zinc finger and BTB domain containing 20)
- SYT1 (synaptotagmin 1)
- BPTF (bromodomain PHD finger transcription factor)
- THSD4 (thrombospondin type 1 domain containing 4)
- FMN1 (formin 1)
- PLAT (plasminogen activator, tissue type)
- RBMS3 (RNA binding motif single stranded interacting protein 3)
- ANTXR1 (ANTXR cell adhesion molecule 1)
- RNF213 (ring finger protein 213)
- MBD5 (methyl-CpG binding domain protein 5)
- LRFN5 (leucine rich repeat and fibronectin type III domain containing 5)
- LINGO2 (leucine rich repeat and Ig domain containing 2)
- PDE4D (phosphodiesterase 4D)
- NREP (neuronal regeneration related protein)
- KLHL13 (kelch like family member 13)
- BCAS3 (BCAS3 microtubule associated cell migration factor)
- RPL23 (ribosomal protein L23)
- CEMIP (cell migration inducing hyaluronidase 1)
- COL4A5 (collagen type IV alpha 5 chain)
- IMMP2L (inner mitochondrial membrane peptidase subunit 2)
- TRIO (trio Rho guanine nucleotide exchange factor)
- DNAH14 (dynein axonemal heavy chain 14)
- CPED1 (cadherin like and PC-esterase domain containing 1)
- SOS1 (SOS Ras/Rac guanine nucleotide exchange factor 1)
- TMTC2 (transmembrane O-mannosyltransferase targeting cadherins 2)
- MAPK10 (mitogen-activated protein kinase 10)
- PACS1 (phosphofurin acidic cluster sorting protein 1)
- VCL (vinculin)
- BMPR2 (bone morphogenetic protein receptor type 2)
- VMP1 (vacuole membrane protein 1)
- ACTG1 (actin gamma 1)
- LGR5 (leucine rich repeat containing G protein-coupled receptor 5)
- TAS2R14 (taste 2 receptor member 14)
- HNRNPU (heterogeneous nuclear ribonucleoprotein U)
- PRKCA (protein kinase C alpha)
- NCAM2 (neural cell adhesion molecule 2)
- COL3A1 (collagen type III alpha 1 chain)
- SLIT2 (slit guidance ligand 2)
- GREM2 (gremlin 2, DAN family BMP antagonist)
- DPH6 (diphthamine biosynthesis 6)
- PCDH9 (protocadherin 9)
- ZNF804A (zinc finger protein 804A)
- DGKH (diacylglycerol kinase eta)
- DLC1 (DLC1 Rho GTPase activating protein)
- FOXP1 (forkhead box P1)
- UNC5C (unc-5 netrin receptor C)
- PTPRE (protein tyrosine phosphatase receptor type E)
- NPAS2 (neuronal PAS domain protein 2)
- COL4A2 (collagen type IV alpha 2 chain)
- AUTS2 (activator of transcription and developmental regulator AUTS2)
- PTPRK (protein tyrosine phosphatase receptor type K)
- EPAS1 (endothelial PAS domain protein 1)
- PRKCE (protein kinase C epsilon)
- TEAD1 (TEA domain transcription factor 1)
- AEBP2 (AE binding protein 2)
- RIGI (RNA sensor RIG-I)
- MCL1 (MCL1 apoptosis regulator, BCL2 family member)
- EGR1 (early growth response 1)
- AKAP9 (A-kinase anchoring protein 9)
- PABPC1 (poly(A) binding protein cytoplasmic 1)
- ST6GALNAC3 (ST6 N-acetylgalactosaminide alpha-2,6-sialyltransferase 3)
- MBTD1 (mbt domain containing 1)
- PCNX4 (pecanex 4)
- SIK2 (salt inducible kinase 2)
- PRKAR1A (protein kinase cAMP-dependent type I regulatory subunit alpha)
- KCNT2 (potassium sodium-activated channel subfamily T member 2)
- PLEKHA5 (pleckstrin homology domain containing A5)
- TPM1 (tropomyosin 1)
- RPTOR (regulatory associated protein of MTOR complex 1)
- CACNA2D1 (calcium voltage-gated channel auxiliary subunit alpha2delta 1)
- ROBO1 (roundabout guidance receptor 1)
- CADM2 (cell adhesion molecule 2)
- PTPRM (protein tyrosine phosphatase receptor type M)
- FAM120B (family with sequence similarity 120 member B)
- NPAS3 (neuronal PAS domain protein 3)
- STAT3 (signal transducer and activator of transcription 3)
- RAD51B (RAD51 paralog B)
- CACNB2 (calcium voltage-gated channel auxiliary subunit beta 2)
- STXBP5 (syntaxin binding protein 5)
- SMYD3 (SET and MYND domain containing 3)
- TCF7L2 (transcription factor 7 like 2)
- NF1 (neurofibromin 1)
- TBC1D19 (TBC1 domain family member 19)
- TPST1 (tyrosylprotein sulfotransferase 1)
- MYO9A (myosin IXA)
- ITGA1 (integrin subunit alpha 1)
- N4BP1 (NEDD4 binding protein 1)
- LRBA (LPS responsive beige-like anchor protein)
- TLE4 (TLE family member 4, transcriptional corepressor)
- AFF3 (ALF transcription elongation factor 3)
- MAGI2 (membrane associated guanylate kinase, WW and PDZ domain containing 2)
